METTL2B
Homo sapiens, CM4AI KOLF21J CRISPRi Gene Perturbation Atlas, Harmonizome

Up-regulated genes (218):
CLEC3A, DND1, MAP4K2, H2BK1, FSHR, LMAN1L, RASL10A, TMEM191B, NTN5, PRKCI, RTL5, PHIP, AKR1B10, GOLGA8N, LTB, CCDC166, GOLGA8K, SMIM28, HAT1, ADRB3, IP6K3, SPHK1, BLVRB, CLEC20A, TPI1,
TMBIM1, OR2T8, OR2B6, COX7A1, ANKRD30A, SOST, CTSF, NT5C1B, LAMTOR3, WBP2, RPS24, WNT8B, EPO, TUBA1B, RHCG, DECR1, KRT15, CRHBP, LOC124900192, RPL9, TOR4A, SCN3A, WFDC1, BTK, FAM228A,
WDR48, P2RY6, LYL1, POTEF, FBXW2, ZSCAN30, MAP3K19, CFL1, BARX1, ZPLD1, PECAM1, WDR97, IQGAP2, ATOH8, ARSF, PAX5, PNPLA1, SUGP1, CHRNA4, CDK2AP2, DHRS9, ARHGAP36, SCTR, TBX15, CCDC83,
CCND2, DMBX1, RAB44, LDLRAD2, TEX12, CCR6, CIMIP7, INHA, SIRPB1, TEX38, C5AR2, ARHGEF5, SERPINA10, AHSG, VTCN1, CA5A, SSC5D, RIPOR2, SMPX, ARIH1, CXCL13, TBXA2R, SLC12A3, OR2AJ1, ENTPD8,
MAG, H2BC3, LIN54, GPR75, AMBP, APOH, GPBAR1, IRAG2, MAPK8IP2, KLK5, PRR29, DEFB124, MISP, RNASE11, DLK2, TRIM50, CLEC12B, HOMER3, DEFB134, TMEM267, ARHGAP30, PTGER1, H2AC1, PLEKHG1, SPAG8,
KCNV1, SLC34A3, PHACTR3, CHRFAM7A, TFPI, CAMK2B, PI16, LOC124901449, KCNE4, SLC6A3, PDXP, TBX22, PTGDR, NLRP6, SMAD6, CCN5, FOXD4L5, TRAF3IP3, OIT3, IPO7, DES, ISM2, DYTN, DRD5, ASB15,
UBE2U, CERKL, TEX13C, ITGA10, AVPR1B, ESPL1, GRXCR2, SCARA5, FAM163A, SEMA3C, GJA5, LRRC66, KCNJ4, SKOR1, SLC25A2, TYR, LY6G6C, MORN5, SLC6A17, SLC39A4, MBLAC2, PRSS38, DEFB109B, BOP1, THEM4,
GBP4, CCDC27, TEX19, OTOF, PLA2G4C, EVPLL, ADAM12, FIGLA, AMER2, DIMT1, CCDC195, CARNS1, ALAS2, GCSAM, AMER3, CST4, C4orf50, FCAR, TBC1D28, SPATA31G1, ELFN2, ERICH6B, TMEM208, IFIT1B, TMEM203,
SNRPG, CTSW, ASGR2, GABRA6, CXCL14, FIBIN, NPC1L1, ECM1, CFAP97D1, RANBP3L, ATP13A4, MYH14, GSTM5, CFAP65, LSM4, MYOC, RUFY4, SULT1A2
